BRD-K41690760
Homo sapiens, Harmonizome dataset LINCS L1000 CMAP Chemical Perturbation Consensus Signatures

Set type: small molecule perturbation
Association: gene-small molecule associations by differential expression of gene following small molecule perturbation
Measurement: gene expression by L1000 assay

Increased expression (252):
EEF1A2, RPIA, FYCO1, CUL3, MMRN1, CCRL2, GTF2F2, GNRH1, ARID4B, LGALS2, IL33R, MYCT1, SEC14L4, SAP30L, DNASE2, LIN37, UQCRC1, CHST7, TRIM24, SCAPER, PPIP5K1, UAP1L1, CXCL9, BIK, SERTAD3,
NDRG4, ITGB3, ZNF668, CCDC28B, CCNA1, BMP6, ZNF232, ATF4, BRAP, COL4A2, MYOG, FBXO28, CDKN2B, GUCY2C, E2F8, SLC9D1, RND1, MYO1D, SCCPDH, UPF2, ATP1A3, TIE1, SORL1, USP48, LRCH1,
GPC4, IL18R1, MINDY2, TGM2, ATG4A, GID4, FKRP, SBNO1, RPS10, HEXA, NEDD9, VPS53, NR2C1, RAPGEF4, FOXN3, LRRC2, SYT1, CEP85, SCO2, CDX2, GPR22, HDAC5, ZRSR2, CCDC88C, FMO5,
MYOZ2, SAMHD1, RRAS, CACNB3, NTRK1, NR4A3, SCGN, CAMTA1, MZB1, RIMBP2, FADS3, RBCK1, TBC1D17, ETFA, GNRHR, SCN4A, ARF1, SIGLEC6, VAMP5, ARPP21, AP2S1, ZFAND5, LSS, ESM1, MICA,
NCDN, EDIL3, TLE3, CDC14A, CCL20, CHST15, DNPEP, SLC12A2, ATP8A1, ASMT, FABP2, TNFRSF17, RGS3, DDX41, GMDS, DCHS1, ATP5F1B, RHBDF2, SRPK3, STK25, SAE1, MYF5, DDC, HERC1, MAP4K2,
IL32, SELE, MYH8, SEPTIN6, ZNF345, SERPINB9, IL21R, NVL, BBS7, IL10, RNF10, TCP11L1, PSORS1C1, CERS6, DYSF, HIGD2A, EPAS1, ASXL1, CYP3A4, ATP2A2, DHFRP3, BRSK2, SCARB1, PSME2, GRN,
PCYT1A, TNFSF4, MARK4, HMBOX1, TDG, TNNT2, RBM39, ELL, MINDY3, PRKCA, LONRF3, GLT8D1, PPP1R15A, POLR1D, TNFAIP3, IRF1, GPR176, RAP1GAP2, RMND5A, DAG1, FXR2, HJURP, ATXN1, HHLA2, NIN,
ISG15, AKAP8L, ZZEF1, HNF4G, TAP1, ECH1, CD1D, CADM4, COBLL1, DGKE, AICDA, CLK3, POU3F1, KIF23, TCF15, SHROOM2, ARMH3, DEPP1, COPG1, AOPEP, LY9, GBP1, DHRS3, CYP27A1, TFPT,
CXCL10, TTPA, CYB5R1, CALM3, SLC25A3, ZMIZ1, CAMK2B, PCDHA2, TIMM44, RUNX2, ROBO4, LUC7L3, ZHX2, FZR1, SNCA, A1CF, ALAD, GULP1, MCTP1, GALNT6, SH2B1, SSUH2, SCLY, IZUMO4, NCAPG,
JUNB, BOK, BPHL, CHD1, PIN1, SLC25A38, CALCOCO1, PLEKHM2, CAVIN2, C1orf105, MIA2, KCMF1, TMEM160, REEP1, JCHAIN, CNOT9, CD3D, NELL2, RALA, IL1RAPL1, MAST2, AAMDC, DOCK4, ADAM2, PPFIA3,
WARS1, CNGA3

Decreased expression (261):
FRAS1, ENOSF1, IFNB1, SYNDIG1, OLIG2, ADAMTSL4, TMEM248, SCNN1B, VPS9D1, ADGRA3, ZNF816, PDE9A, B3GAT1, IFNA4, PDGFC, CDC14B, DHRS2, PCDHGA9, ZNF835, FCAR, RNF138, PSCA, B4GALNT1, LMO2, HEATR6,
DCHS2, PDSS2, MAGEH1, C1QL1, FARP1, SMCHD1, GPR132, WWOX, MSRA, TMEM63A, TMEM50A, LSAMP, RPGRIP1, NUP43, ANGPTL2, AQP2, RBBP8, ELOVL1, UBE2E3, LPAR2, SLC35D2, TGIF1, FLRT1, PRRX1, ZBTB24,
WWC1, NFIX, ZNF3, SLC25A24, FAM149A, TOPBP1, ARL2BP, SLC4A4, MKS1, FAM66D, NFYC, KIR2DL1, SLCO2B1, PKP4, CCT6B, FZD1, NUP107, TREM2, TMX1, ETV5, RMI1, SLC5A5, DPY19L1, DRC4, OR7A17,
TCF12, RFPL3, METTL9, ZNF562, ZNF629, ANXA10, RFPL2, ELK3, ZIC1, SFRP1, KRIT1, PPIC, S100A4, ANXA11, TGFBR3, SOCS6, KIF25, ZKSCAN7, ASIC4, NFE2, GPR75, EFS, POTEKP, TYMS, OMG,
CD209, POM121L9P, PRY, SRI, LSM6, DNAAF1, KCNE2, INPP1, CPEB1, FCGBP, SELPLG, PRAME, YIPF2, CFD, KANK2, MME, LOC155060, B4GALT5, ROPN1B, BMERB1, GJC2, PROP1, SLPI, NEK11, TBC1D5,
NPY5R, RRM1, KRTAP5-8, ARFIP1, EGLN1, ASF1A, SERPINB5, GLRB, IL9R, ADSS2, CLUL1, NFIC, ZNF136, DPAGT1, NCR2, GPX2, TREML2, KDSR, DCLRE1A, MDM2, SCD5, WDR4, CCR8, MYH11, MARCHF1,
PCDH17, IL36A, MRTFB, CADPS2, KCNJ16, LGI2, PNMT, WEE1, TSPYL5, PHLDA1, KRT10, CAPN3, GINS1, CRYZ, XPO6, GATAD1, CFAP69, ATF1, BET1, GPR20, KIRREL1, MGAT2, CYP4F3, SLC22A5, GNAL,
CLN8, PLAGL1, PANK2, MAD2L1, CLDN8, BFAR, PDE3B, DCT, DIMT1, TXNRD3, MAK, GPRC5B, CYRIB, RRH, ATP8B4, GBE1, IL1R2, LBR, BICC1, CLBA1, PTGS2, PLPPR1, IFNA17, SLC22A6, STAMBP,
PAX1, TMEM231, MEFV, CD1A, VDAC1, RECQL5, ACVR2B-AS1, HNF1B, CFAP70, ITIH4, A4GNT, EDN3, MITF, INE1, TMC6, KCNJ5, AMFR, NLRX1, ZNF221, BMPR1A, ADAM9, DTNA, SLC13A3, PKLR, SLC22A14,
SLC45A2, DDX18, TEX13B, ZNF280A, SEMA6A, LOX, PRRX2, CP, NIPSNAP2, KRT5, LSM5, UMPS, RAPGEF3, PFKFB4, DGKG, SLC5A2, PUF60, CEP170B, TYR, SLC35E3, S100A2, ZER1, DTNB, JMJD7, CPM,
PTPRO, MUC1, ZNF43, CACNA1G, ZNF14, DPEP2, EIPR1, DZANK1, SF3B5, STAM2, NME1
